# INPP5A

Organism: Homo sapiens
Source: Harmonizome dataset LINCS L1000 CMAP CRISPR Knockout Consensus Signatures
Set type: gene perturbation
Association: gene-gene associations by differential expression of gene A following perturbation of gene B
Measurement: gene expression by L1000 assay

inositol polyphosphate-5-phosphatase, 40kDa. The protein encoded by this gene is a membrane-associated type I inositol 1,4,5-trisphosphate (InsP3) 5-phosphatase. InsP3 5-phosphatases hydrolyze Ins(1,4,5)P3, which mobilizes intracellular calcium and acts as a second messenger mediating cell responses to various stimulation. [provided by RefSeq, Jul 2008] (NCBI Entrez Gene Database, 3632)

Increased expression (249):
OXA1L, ADH1B, NFATC3, SSBP2, FGF13, FABP4, GABRP, CXCL12, RGCC, GNAS, UQCRC2, FGG, PROM1, S100A7, BEX1, MAGEA3, COG7, ALB, KRT7, CLDN10, ACTB, CRABP1, WIF1, TFPI, TAGLN2,
CA2, TACSTD2, FOXG1, MAP2K6, FGA, CD59, CEP15, DAD1, DNAJA3, DAZAP2, PLPP3, FGB, LY6D, HCRT, SCGB2A1, SCGB1D2, PEX2, KRT5, CYB5A, GSTA1, EDN3, GPR37, APLP2, UBE2E3, COMMD10,
GGH, SPRR3, GPC3, HSD17B2, MPO, SRSF1, SERPINB9, UGP2, LDB2, EDNRB, APEX1, CLCA4, GMPR2, CADM1, RBM3, FZD6, PCLO, MAL, MAP7, ID3, GATM, ANXA5, FABP5, EML4, SERPINB3,
RPA3, EIF2S3, IRF6, ADH1C, S100A2, ENPP2, CD40, CYP4B1, PON3, MRPS28, PSCA, SERPINB4, SPINK5, CPB2, ZNF277, SPRR1B, RAB25, F3, BDH2, BCL11A, SMARCA1, GDI2, OLFM1, PDE4B, ESRP1,
MRPL19, MOCS2, CHGB, UFC1, CFAP20, RAPGEF5, ORC1, CDS1, CHEK2, CRABP2, CARHSP1, CTSC, ESD, SLPI, STMN2, CSTA, PNO1, DEFB1, RPS5, ADM, RPL10, EMX2, HOPX, IKBKE, EXOC5,
AQP3, NDRG2, ALCAM, SDC2, PLK1, SERPINA5, PRKD3, CD36, CD200, MSX1, HACD3, PSMC3, ABHD17B, SELL, COPA, KRT17, CDC6, SFRP1, UGT2B28, TAF9B, HSPA4, CCNC, ADAM28, ANXA2P2, ZNF207,
APOA2, SLC22A4, PDE6D, STX7, ETS1, H2BC5, SORBS2, RALB, TIA1, SERPINA6, CD52, ATG5, MDH1, ATP5F1C, ATP6V1C1, HOXC6, PDE2A, CANX, INHBB, GARS1, C4BPA, APOC3, SELENOP, YIPF5, BTG3,
MAGEA12, CNN3, RET, RHOA, EPAS1, SNAP25, HMOX2, TFAP2C, CHMP1B, NRN1, ASPH, MRPL42, GEMIN2, MED6, PAH, RIDA, ID1, DNMT3A, TICAM1, ASAP1, HMGCS2, SRP72, SOSTDC1, CARTPT, SYCP2,
SNRPB, GPM6B, CLDND1, TFDP1, CCNB1IP1, TRAM1, SPRR1A, MLLT10, ZDHHC6, MUC5AC, UCK2, GLUD2, GULP1, ANXA1, HSPD1, SCGB1A1, APOH, NEK7, PLP1, HPGD, AP3B1, ABCB4, DIO1, PUM2, XRCC4,
ZNF107, ANG, HYAL1, RBBP4, SKAP2, PEA15, COX4I1, RPRD1A, SSR2, SCNN1B, RAB1A, TMEM230, TYRP1, KRT23, FMO2, OSGEPL1, PTPRM, DKK2, KLF9, IFI16, GUSBP3, SCAMP1, SHC1, CPNE1

Decreased expression (249):
LCN2, AOC1, WT1, DEGS1, OLFM4, TIMM22, CASP10, KLK11, GAPDH, NID2, PTK2B, MMP1, TARP, FTH1, HTRA1, PRUNE2, NOTCH1, NRCAM, IFI6, EFNB2, TGFB3, CRISPLD2, CDH17, PTP4A3, NBL1,
SFRP4, TYMS, MDK, TGFA, LTBP2, LOXL1, CA12, TNNT1, SAMSN1, ADAM9, SCD, TPSAB1, RNF167, IPO13, COMP, PCP4, DDAH1, ABCC3, SLC2A6, IGFBP1, CTSD, RNF19B, CYBB, KANK1, COL9A2,
ABCC4, THBS4, ITGAM, CKM, TXNIP, GMPR, SMTN, METRN, SLC7A8, CCL5, DES, MINK1, NMU, SCG5, PTPRK, FCGR2A, SYNM, TGFB1, REG1B, PDGFC, CX3CR1, TM9SF3, COL16A1, APOD, NSMF,
CCL20, ALOX15B, CHST2, BHLHE41, DPEP1, CD9, GPX2, GAS6, IGFBP2, TFF1, CD320, VWF, NDUFS8, UCP2, EMP3, RRAGA, TSPO, BTG2, EHD2, COQ8A, HMOX1, CYP51A1, PLBD1, SMAD7, ANGPTL2,
TGFB1I1, ASS1, CCL4, BGN, SCUBE2, MAMLD1, LGALS4, STXBP2, FPR1, TMEM158, NXF3, CSF2RB, CLIP2, GRAMD4, LPCAT1, JAG2, LGALS3, BASP1, PTPRD, PFKM, NVL, BTK, IL7R, COL5A1, AREG,
SERPINE2, GADD45A, MATN2, ALOX5, SIDT2, ODC1, AEBP1, SORBS1, IER5, TTC38, KLK3, FLNC, ITGB4, HEPH, NDRG1, VAMP2, NUSAP1, KIAA0930, CLGN, PYCARD, SPATA20, ATG2A, TMEM164, FKBP9, MXRA5,
FJX1, UGDH, MYL1, SLC3A1, KLRK1, SULF1, MCTP1, PIEZO2, TBXAS1, NCF4, ACSM3, EML3, AMIGO2, NKX3-1, PTP4A2, ZNF423, CYP1B1, FBN2, NEO1, ABCB6, C3AR1, MICAL1, ZSWIM8, PRKCI, CFB,
STK38, PGGHG, CD38, PDLIM4, NCDN, TENT5C, CXCL3, SLC12A2, BCL2A1, BCHE, CPSF4, ARL4C, ARHGEF18, MMP3, JUP, C1QB, GAS1, MMP9, FCER1G, ZBTB18, LGALS3BP, ENO3, THBS1, CHST15, PNPLA6,
TBC1D9, PIP5K1C, MAPKBP1, CPSF1, FADS1, COLGALT2, RNF43, COLEC12, PSTPIP2, NKG7, BAHCC1, ABCC5, SAMD4A, LSM5, TRIO, RRBP1, PRR5, PRRC2A, HIP1R, RAD23B, PRKAR2B, NELFB, MICALL2, COL6A2, SPON2,
G6PD, CD37, JAG1, SYNE1, ITGB5, KLK2, TLN1, REG1A, P3H2, DNM2, APOLD1, SUSD6, LRRC15, ASAP2, KLK10, SPINT2, TENM4, LSS, SQSTM1, EVI5, PHF1, PWWP3A, ABCA2, PLCB3

Link: https://ncbi.nlm.nih.gov/gene/3632
